Organism: Homo sapiens
Source: Enrichr library LINCS L1000 Chem Pert
Set type: genes differentially expressed after treatment with a drug or compound
Resource: https://clue.io/

Up-regulated or higher (52):
- ABI2 (abl interactor 2)
- ADH5 (alcohol dehydrogenase 5 (class III), chi polypeptide)
- AKR7A2 (aldo-keto reductase family 7 member A2)
- ALMS1 (ALMS1 centrosome and basal body associated protein)
- APMAP (adipocyte plasma membrane associated protein)
- APOE (apolipoprotein E)
- ASRGL1 (asparaginase and isoaspartyl peptidase 1)
- BAIAP3 (BAI1 associated protein 3)
- BHLHE40 (basic helix-loop-helix family member e40)
- BTF3P11 (basic transcription factor 3 pseudogene 11)
- C2CD5 (C2 calcium dependent domain containing 5)
- CAV2 (caveolin 2)
- CBLL1 (Cbl proto-oncogene like 1)
- CDC14B (cell division cycle 14B)
- CDC20 (cell division cycle 20)
- CEP104 (centrosomal protein 104)
- CEP76 (centrosomal protein 76)
- CLEC4A (C-type lectin domain family 4 member A)
- COPZ1 (coat protein complex I subunit zeta 1)
- CPD (carboxypeptidase D)
- DCAF10 (DDB1 and CUL4 associated factor 10)
- DNMT3L (DNA methyltransferase 3 like)
- DRD2 (dopamine receptor D2)
- EI24 (EI24 autophagy associated transmembrane protein)
- ENPP1 (ectonucleotide pyrophosphatase/phosphodiesterase 1)
- GHR (growth hormone receptor)
- GNAT1 (G protein subunit alpha transducin 1)
- GTF2H1 (general transcription factor IIH subunit 1)
- GUCY1B1 (guanylate cyclase 1 soluble subunit beta 1)
- GUCY1B2 (guanylate cyclase 1 soluble subunit beta 2 (pseudogene))
- HEG1 (heart development protein with EGF like domains 1)
- HLA-DRA (major histocompatibility complex, class II, DR alpha)
- HUS1 (HUS1 checkpoint clamp component)
- ITGA8 (integrin subunit alpha 8)
- L1CAM (L1 cell adhesion molecule)
- LAMB4 (laminin subunit beta 4)
- LMO4 (LIM domain only 4)
- MARS1 (methionyl-tRNA synthetase 1)
- NOTCH1 (notch receptor 1)
- NVL (nuclear VCP like)
- OGT (O-linked N-acetylglucosamine (GlcNAc) transferase)
- OPRM1 (opioid receptor mu 1)
- PNP (purine nucleoside phosphorylase)
- RAD50 (RAD50 double strand break repair protein)
- SLC26A1 (solute carrier family 26 member 1)
- SLC27A3 (solute carrier family 27 member 3)
- SNCA (synuclein alpha)
- TAF1A (TATA-box binding protein associated factor, RNA polymerase I subunit A)
- TMEM230 (transmembrane protein 230)
- TMT1A (thiol methyltransferase 1A)
- TRIM13 (tripartite motif containing 13)
- UBQLN2 (ubiquilin 2)

Down-regulated or lower (45):
- DAXX (death domain associated protein)
- BAD (BCL2 associated agonist of cell death)
- LAGE3 (L antigen family member 3)
- FXYD3 (FXYD domain containing ion transport regulator 3)
- GNAS (GNAS complex locus)
- CENPA (centromere protein A)
- DEGS1 (delta 4-desaturase, sphingolipid 1)
- GUCY1A2 (guanylate cyclase 1 soluble subunit alpha 2)
- ANKHD1 (ankyrin repeat and KH domain containing 1)
- ARL1 (ARF like GTPase 1)
- STAT5B (signal transducer and activator of transcription 5B)
- CDKL5 (cyclin dependent kinase like 5)
- FRAT2 (FRAT regulator of Wnt signaling pathway 2)
- EED (embryonic ectoderm development)
- ATP8B4 (ATPase phospholipid transporting 8B4 (putative))
- TFDP1 (transcription factor Dp-1)
- ACTB (actin beta)
- CES3 (carboxylesterase 3)
- AMD1 (adenosylmethionine decarboxylase 1)
- CD47 (CD47 molecule)
- IL1B (interleukin 1 beta)
- CDH18 (cadherin 18)
- DBN1 (drebrin 1)
- FLJ11292
- GMIP (GEM interacting protein)
- BTN3A1 (butyrophilin subfamily 3 member A1)
- FRAT1 (FRAT regulator of Wnt signaling pathway 1)
- BCL6 (BCL6 transcription repressor)
- CLSTN1 (calsyntenin 1)
- ADAM5 (ADAM metallopeptidase domain 5 (pseudogene))
- CD86 (CD86 molecule)
- CDC16 (cell division cycle 16)
- CD84 (CD84 molecule)
- ALAD (aminolevulinate dehydratase)
- PTPRC (protein tyrosine phosphatase receptor type C)
- CYP2C9 (cytochrome P450 family 2 subfamily C member 9)
- GPX7 (glutathione peroxidase 7)
- ADAM3A (ADAM metallopeptidase domain 3A (pseudogene))
- MYL9 (myosin light chain 9)
- TIMM17B (translocase of inner mitochondrial membrane 17B)
- GFI1B (growth factor independent 1B transcriptional repressor)
- FERMT2 (FERM domain containing kindlin 2)
- ANXA3 (annexin A3)
- PSME2 (proteasome activator subunit 2)
- DUSP3 (dual specificity phosphatase 3)

Set: CPC006 MCF7 24H-BRD-K45399554-10.0
